Molecules Normalize Cysteine Cathepsin GSE143144 1
Mus musculus, Enrichr library RNAseq Automatic GEO Signatures Mouse

Study: GSE143144
Set type: genes differentially expressed between conditions of a GEO RNA-seq study

Up-regulated or higher (250):
Actn4, Actr3, Adam15, Adamts1, Ahnak, Ak6, Akap5, Akr1a1, Alcam, Anln, Anxa1, Anxa2, Anxa4, Anxa9, Aph1c, Arfgap3, Arhgap25, Arhgap6, Arl8b, Atp6v0a1, Atp6v0d2, Atp6v1c1, Atp8b4, Azin1, BC031181,
BC048546, Bcap29, Blvra, Bola3, Bub1, Ca13, Cacul1, Cblb, Ccdc126, Ccl9, Ccna2, Ccnb2, Ccnd1, Ccne2, Ccr1, Cd200r1, Cd200r4, Cd28, Cd4, Cd5l, Cdc27, Cdc45, Cdca3, Cdk1, Cdk6,
Cenph, Cenpq, Cenpw, Ckap2, Clec4a2, Clec7a, Clspn, Cnpy4, Cstb, Ctu2, Dab2, Dbf4, Dera, Dhfr, Diaph3, Dlgap5, Dnmt3a, Dtl, E2f8, Eea1, Egr1, Eif4a1, Eif4e, Elp6, Epas1,
Ercc6l, Erdr1x, Etv5, Evl, Fabp4, Fabp5, Fam111a, Fbxo5, Fem1b, Fen1, Flrt2, Folr2, Fus, Gadd45a, Gask1b, Gm12164, Gm12599, Gm28438, Gm28465, Gm45140, Gm6710, Gmnn, Gpnmb, Gpr137b, Gtf2e2,
Hadh, Hectd2, Hells, Hipk2, Hk3, Hmga1, Hmga2, Hnrnpab, Hpf1, Hpse, Hsp90b1, Hspa5, Hyal1, Ifitm3, Ifrd1, Igf2bp2, Itgax, Itgb2, Itgb3, Itsn1, Kif23, Kitl, Kpna2, Lasp1, Ldha,
Ldlrap1, Lgals1, Lgals3, Lilrb4a, Llph, Lman1, Lpl, Lrrc27, LTO1, Mad2l1, Mastl, Mcm4, Mcm5, Mcoln3, Mki67, Mmp12, Mmp13, Morf4l2, Mrc1, Msr1, Psap, Myl6, Naa50, Nabp2, Ncapg,
Ncapg2, Ndc80, Nherf1, Niban2, Npc2, Nrp1, Nrp2, Oas1g, Orc6, Osbpl8, Oxct1, Paox, Pbk, Pcna, Pcp4l1, Pdia6, Pdxk, Pf4, Pgam1, Pgap1, Pik3cb, Pim1, Pla2g4a, Plau, Pld3,
Plek, Plk2, Polr2k, Prdx1, Prr11, Psma7, Psmd14, Psmd8, Ptafr, Rad51ap1, Rasa1, Rassf8, Rbis, Rbm3, Rbpj, Rfc5, Rgs18, Rnf128, Rpn1, Rps6ka3, Rrm2, Sc5d, Cd36, Scly, Set,
Sgo2a, Spp1, Sh3bgrl2, Slc16a3, Slc20a1, Slc24a5, Slc25a13, Slc2a1, Slc43a3, Lat2, Smc2, Smc4, Snrpd1, Snx2, Snx7, Spc25, Spcs3, Spdl1, Stap1, Steap3, Sumo3, Tagln2, Tasl2, Tceal9, Tcirg1,
Tfec, Tfrc, Timm22, Tlr4, Tm9sf3, Tmem154, Tmem165, Tmem62, Tmf1, Tmsb10, Tmx1, Tnfrsf26, Tomm70a, Tox2, Ttk, Tuba1b, Tubb5, Tubb6, Ube2v2, Uchl5, Ufm1, Ufsp2, Vapb, Xpo1, Ybx1

Down-regulated or lower (249):
2810459M11Rik, 6820431F20Rik, Acad9, Acsl6, Adam22, Adgrl1, Adnp, Ahi1, Akap6, Aldoc, Angptl4, Ank2, Ank3, Ap3m2, Apba2, Apbb1, Apoe, Aqp4, Arhgap32, Arhgef40, Asrgl1, Atp1a2, Atp1b1, Atp1b2, BC005561,
Bmerb1, Brinp1, Cadm2, Cadm4, Ccdc80, Ccnd2, Cdh2, Cep112, Chd7, Chl1, Chst15, Chst2, Cnn3, Col11a1, Crebrf, Crtac1, Csf1r, Csnk1e, Ctnnal1, Ctnnd2, Cttnbp2nl, Cx3cr1, Cxcl16, Cyp2j6, Dclk1,
Ddah1, Dennd4a, Disp3, Dpysl3, Dtna, Ednrb, Eif4a2, Elavl3, Elavl4, Enah, Enc1, Epg5, Epha4, Epn2, Fam117b, Fam181b, Fermt2, Fmn2, Fmnl2, Fos, Fstl1, Fut9, Gap43, Gatd1, Gfap,
Gja1, Gm17131, GM17555, Gm37515, Gm42927, Gm45038, Gmip, Gna13, Golm2, Gpc1, Gpm6a, Gpm6b, Gria3, Grik2, Grn, Gucy1a1, Hepacam, Hgsnat, Hpgd, Id4, Irs2, Itgav, Itgb8, Itih5, Jam2,
Kcnj10, Klf9, Lhfpl3, Limch1, Lrrk1, Magi2, Magi3, Map1b, Mapk10, Mapk8ip2, Mapt, Mecp2, Hgf, Metrn, Mmd2, Mn1, Mpdz, Mtcl3, Mthfsl, Myo6, Myom1, Nav3, Ncam1, Ncan, Nckap1,
Ndn, Ndrg2, Nebl, Nedd4, Neto2, Nfasc, Nfix, Nkx6-2, Nme7, Noct, Npas3, Npnt, Nr4a2, Nrep, Nrxn1, Nrxn2, Nsg1, Ntm, Ntrk2, Nuak2, Olfm1, Olfml3, Ophn1, Osbpl3, Paqr8,
Pbxip1, Pcdh10, Pde4b, Peli2, Pgap4, Phlpp1, Phyhipl, Plcb1, Plce1, Plpp3, Plxdc2, Pmepa1, Pou3f3, Ppm1l, Ppp2r2b, Ppp2r3a, Prdx6, Prkca, Prkce, Prss23, Ptn, Ptprf, Ptprz1, Rab3a, Rab6b,
Rabep2, Ramp1, Rbm22, Rftn1, Rgs17, Rgs4, Rnd3, Rnf122, Rnf144a, Rtn1, S100b, Sall3, Satb1, Sbk1, Scd1, Scg3, Scrg1, Sdc2, Sema3d, Sema6a, Serpine2, Sgip1, Sipa1l1, Skil, Slc1a2,
Slc1a3, Slc35e2, Slc38a3, Slc38a6, Smad7, Sorbs2, Sowahc, Sox11, Sox2, Sparc, Sparcl1, Sspn, Syn3, Syt11, Tafa5, Tceal3, Tcf4, Tctn3, Tead1, Thbs1, Timp3, Tln2, Tmeff2, Tmem108, Tmem132b,
Tmem176a, Tmem229a, Tmem254, Tmem47, Tmod2, Tnr, Trib1, Tril, Trim2, Ttc28, Ttll7, Ttyh1, Tubb2b, Uggt2, Vcan, Vsir, Wwtr1, Zbtb20, Zcchc18, Zdhhc2, Zeb1, Zfp462, Zfp704, Zfyve9
